GW-9662
Homo sapiens, Enrichr library LINCS L1000 Chem Pert Consensus Sigs

Set type: genes differentially expressed after treatment with a drug or compound
Resource: https://maayanlab.cloud/sigcom-lincs/#/Download

Up-regulated or higher (248):
ABHD3, ACOT7, ACTN4, ADCY7, AHSA1, AKR1B10, ALDH3A1, ANKRD36, ANP32A, ANP32E, APOBEC3B, ARHGDIA, ARID1A, ASF1B, ASPM, ATAD2, ATP2C1, AURKB, AUTS2, BIRC5, BUB1, BUB1B, CA2, CACYBP, CBR3,
CBX5, CCNA2, CCNB1, CCND1, CDC20, CDC45, CDC6, CDCA3, CDCA8, CDK1, CDK2, CDKN3, CEMIP2, CENPF, CENPM, CENPN, CENPU, CENPX, CEP55, CERK, CHORDC1, CIT, CKS1B, CKS2, CLEC11A,
COL2A1, COL9A2, CRLF3, CS, CSK, CTSZ, DCK, DDX10, DDX3Y, DENND1B, DEPDC1, DHFR, DKK1, DLGAP5, DNAJA1, DNAJC9, DNMT1, DONSON, DPY19L1, DTYMK, DUSP3, ECT2, EFHD1, EIF1AY, EIF4G1,
EIF5A, ELF5, ESM1, ESPL1, EZH2, FABP7, FAM111A, FAM171A1, FANCI, FEN1, FOXD1, FOXM1, FYB1, GABPB1, GABRP, GATAD2A, GCLM, GGH, GINS1, GINS2, GLS, GPER1, GTSE1, HACD2, HAS2,
HJURP, HMGB1, HMOX1, HNRNPA2B1, HOXB7, HOXC6, HPCAL1, HSP90AA1, HSPA1A, HSPA2, HSPA8, HSPD1, HSPE1, HSPH1, IFRD2, ITGA6, ITGBL1, ITPR3, JPT2, KDM5D, KEAP1, KIF11, KIF15, KIF18B, KIF23,
KIF4A, KIFC1, LBR, LMNB1, MAD2L1, MALL, MAPK1IP1L, MAZ, MCM10, MCM2, MCM3, MCM5, MCM7, MELK, MICAL2, MINK1, MKI67, MLLT11, MMP3, MPRIP, MYBL1, MYBL2, MYO1B, NCAPD2, NCAPG,
NCAPG2, NCAPH, NCK2, NCKAP1, NDC80, NEFM, NETO2, NFAT5, NRN1, NSD2, NUP50, ODC1, OIP5, PADI2, PBK, PCDH9, PCLAF, PIK3CA, PIMREG, PKIA, PKM, PKMYT1, PLCXD1, PLK1, PLS3,
POLD1, POPDC3, POSTN, POU2AF1, PPBP, PRC1, PRKCA, PRTN3, PSMD2, PSRC1, RACGAP1, RAD51, RANBP1, RANGAP1, RASA1, RB1, RDX, RFC4, RNASEH2A, RRM1, RRM2, RUSC1, SAC3D1, SHCBP1, SKP2,
SLC20A1, SLC5A6, SLIT2, SMAGP, SMARCA4, SMC2, SMC4, SMURF2, SMYD2, SNRNP70, SPAG5, SPATS2L, SPC25, SPIN1, SPTAN1, STMN1, STX1A, SYNCRIP, TACC3, TGOLN2, TIMELESS, TK1, TMEM106C, TMEM14A, TMPO,
TOP2A, TP53I3, TPBG, TPM4, TPX2, TRIP13, TTK, TUBB3, TUBB4B, TUBG1, TYMS, UBE2C, UBE2E3, UBE2S, UCHL1, UCK2, WNT5B, WSB2, YKT6, YWHAE, YWHAH, ZWILCH, ZWINT

Down-regulated or lower (245):
GPX4, DCN, SERPINF1, TSC22D3, SPRY1, CLDN10, HLA-B, TFF1, SCGB2A1, PDGFD, CPE, CCL2, ADAMTS1, SERINC5, ANGPTL2, SERPINB1, PPM1D, FHL1, APOD, SOCS2, MYLIP, UBE2L6, ARID5B, WDR45B, XBP1,
SUCO, TCIM, HOPX, DHRS2, SNCAIP, NPAS2, CDKN1B, ADIPOQ, FBXO34, GDF3, CPS1, OSR2, LRRC17, CFB, VWA5A, HSD11B1, RAI2, CHCHD7, ACKR3, MAGEH1, BASP1, FILIP1L, GSTM3, PDGFRL, CLEC2B,
ATF3, LMO2, TFF3, ARHGEF3, GPC4, GPRC5B, IL6ST, NOAZFP, C1R, GMPR, CD55, GADD45B, ITGAV, IFITM2, PIP, OSBP, APOLD1, RAB9A, ABCA8, C3, PLEKHA5, ALDH18A1, SOD2, PDLIM3, TMOD1,
ISG15, DEPTOR, DUSP11, NANOG, TBC1D8, ETS2, STOM, IER5, TSPAN12, FGFR3, IRF9, ARMCX2, TRIM22, KRT17, CYP4B1, HBP1, CDKN1A, GEM, DYRK3, SESN1, ALDH1A3, WDR19, AHNAK2, TMEM231, MAP1LC3B,
BCL3, TIMP4, IFITM3, CLINT1, TMEM135, BST2, EAPP, SCUBE2, KCNE4, GPX3, MT1E, APPBP2, NID2, HMGCS1, SOX4, ATXN1, CYBA, SLC2A10, DEPP1, IFITM1, CFH, OLFM4, NNMT, INSIG1, ZNF451,
SC5D, NFIL3, NFKBIA, DES, SH3BGRL, CIRBP, DNAJB9, SMAD3, HSD17B4, SERPINB6, AQP1, GSDME, FOXF1, MSMO1, PLAT, SIK1, PLXNC1, RNF139, KRT10, TGFBR3, KLF9, CLU, CFD, DPYSL3, FABP4,
BNIP3L, SLC19A2, GSPT2, LRIG1, CRABP2, FBLN1, CFI, SGK1, PIK3IP1, MEIS1, CDK7, THBS2, ARMCX1, SOX9, PLAAT4, CDH6, SRGN, RGS2, ARHGAP29, HHEX, HES1, FZD5, IGFBP5, SDS, EFNA1,
TUFT1, CEBPD, SEC24A, HMG20B, CHST15, TGIF1, SPON1, KLHDC2, MAGED2, RNMT, FAM107A, HLA-F, DCLK1, RPL36, PTGIS, BHLHE40, TOB1, TF, GATA6, SSR4, PELI2, WIPI1, MN1, NRIP1, PSMB8,
CCNG1, CHRDL1, TENT5A, SRPX, PLA2G2A, ADIRF, LIPA, GCC2, ZCCHC24, BTG2, GAS1, TMEM45A, CTSH, PDGFA, AHR, TNFRSF10B, LXN, FUCA1, IER3, PLTP, NDN, PKIG, GDF15, ELF3, KRT23,
ASAH1, GJA1, SPARC, FEZ1, TIPARP, COL14A1, SLC30A1, UST, ABLIM1, PDCD4, AQP3, ANOS1, F2RL1, NR4A2, ARMCX5, GTF2B, PBX1, SCD, AGT, ACBD3
